Set: ethotoin-3809
Species: Homo sapiens
Database: Harmonizome dataset CMAP Signatures of Differentially Expressed Genes for Small Molecules
Set type: small molecule perturbation
Association: gene-small molecule associations by differential expression of gene following small molecule perturbation
Measurement: gene expression by microarray

Increased expression (98):
EMILIN2, C22orf46P, TIAM2, ATAT1, ABI2, PLEKHG3, CRISP2, MGAT3, SIRPA, DTNB, SSTR5, PPBP, ALDH1L1, MAP2K7, CTBP2, GNAT2, TRAPPC9, ALOX5, LCAT, TMEM176A, HOXD9, RETN, MFHAS1, RGCC, DGCR8,
RASAL2, RABEP2, ACACB, COL15A1, PCDHGA1, INPP5J, ZBTB17, PGM5, HLA-DMB, BRF1, TSPOAP1, ADGRB2, PKNOX2, SLC7A7, OTOR, LCOR, ANGPTL2, PLCH2, TNFRSF11B, FHL3, INSR, CYP2D6, CROCCP3, PDE4A, H1-6,
FKBP10, SLC17A7, MYT1, GPR85, CD53, SLCO1A2, CHST5, ZNF484, NPY2R, TDRD12, ZMAT4, GATA1, NKG7, H3C11, HEXIM1, ACOT11, ZNF407, MMP25, ABCG2, FLT1, HLA-DRB4, ATP8A2, GSTA1, SMAD5-AS1, GAS7,
LAMA4, CRYGC, MYOZ2, PDE6B, TP53I11, IRF4, SOX2, OR2F2, PLP1, ARHGEF17, IL37, ERC2, PLCL2, MED25, PDE4DIP, NTRK2, CYP4A22, NEB, CLDN9, TNFRSF4, PHC3, NOVA2, GOLGA2P5

Decreased expression (100):
ITPKA, TNS2, ATP1A3, CORO2B, STEAP4, PRSS22, CBS, ZNF862, CCP110, THOP1, PRAF2, LINS1, FSHB, ZNF214, LRP5L, TET3, NTNG1, PRB3, TSC22D4, COL9A2, OR7E156P, CLDN8, GPR3, CHRNA9, CCNJL,
FLJ21369, PITPNM1, NCALD, ROM1, CLEC4E, LYRM9, FBXW7, PSORS1C1, SCD5, MAP2, NR1H4, EGFL7, DLK2, ZCWPW1, TUBA4B, PDK4, STXBP5L, CA11, PGLYRP4, ACKR3, SCIN, ST7L, CCNO, KIT, C1orf56,
PRELID3A, BCHE, SAYSD1, KIFC3, GLB1L, QPCTL, MEFV, KLHL25, AKAP5, MED23, HERC3, TNFSF18, IDI2-AS1, ZNF41, LRP3, C1orf105, NDNF, DUSP2, AMT, LZTR1, SERPINB2, CNNM1, ANXA2P1, EDIL3, PACSIN3,
TCEAL2, ASPHD1, HHAT, PACC1, RHOBTB2, BET1L, AGMAT, XDH, FGD1, CCDC106, MON1B, EML4, H2AJ, CPZ, CD82, GIT1, ZNF749, TSNAXIP1, GRB7, MAGEA12, NTSR1, ITIH2, RPRM, BCL11B, TTLL7
